Gene set: SART3
Species: Homo sapiens
Database: Harmonizome dataset CM4AI KOLF21J CRISPRi Gene Perturbation Atlas
Description: squamous cell carcinoma antigen recognized by T cells 3. The protein encoded by this gene is an RNA-binding nuclear protein that is a tumor-rejection antigen. This antigen possesses tumor epitopes capable of inducing HLA-A24-restricted and tumor-specific cytotoxic T lymphocytes in cancer patients and may be useful for specific immunotherapy. This gene product is found to be an important cellular factor for HIV-1 gene expression and viral replication. It also associates transiently with U6 and U4/U6 snRNPs during the recycling phase of the spliceosome cycle. This encoded protein is thought to be involved in the regulation of mRNA splicing. [provided by RefSeq, Jul 2008] (NCBI Entrez Gene Database, 9733)
Set type: gene perturbation
Association: gene-gene perturbation associations by differential expression of gene A following perturbation of gene B
Measurement: gene expression by RNA-seq

Increased expression (244):
HEATR9, FFAR4, UCP1, AIFM3, PAX6, GDNF, OLFM4, OPRL1, GABRA4, OR52E8, TRIM74, DAPP1, TRIQK, CABP4, TMEM176B, NXPH4, MAGEA9, HGD, HES7, SOX10, UNC13C, SLC4A9, IFI44L, SLC9C2, BRINP3,
TRPV3, UBE2NL, TP53TG5, SPACA1, PRR22, SERTM1, SLC22A6, NWD2, SLC10A6, TIE1, GPR78, CPLX3, RASSF6, PCDH8, GNAT3, PRODH, GPR183, CD69, LONRF3, OR5V1, LRRC63, UPB1, TAS2R19, FAM81B, OR9H1,
PHF24, OTOA, ROPN1L, AVPR1A, ADGRG3, CXCL13, BNC1, MUSTN1, LY6H, TRPA1, NIBAN3, GUCY1A1, SPMIP10, TEX53, FAM240A, MINDY4B, GLYATL1B, CPHXL, H2AC1, DEUP1, SPDYE9, VXN, LGSN, GDF9, FRK,
MAP1LC3C, IL15RA, USH1G, PRLHR, FABP9, SIX6, TMPRSS11E, INHBC, MYBPHL, CDH5, ARL5C, PCDHB13, FGFBP1, C7orf57, C1QL2, PRRT4, SH3TC2, KCNG4, CRLF2, LTBP2, TMIE, PCDHB10, SACK1A, ISLR2, FAM209A,
NGB, TBC1D3L, STAB2, IL9R, KRT12, COL11A2, ANKRD53, TPPP3, KMO, SCNN1B, ABCA13, B4GALNT1, SCN3A, SLC7A4, AMER2, PRH2, APOD, NPPA, TBXA2R, CRHR1, AGXT2, POLR3C, RUMY3, ISL1, P2RX3,
LRRK2, UGT2B10, BTNL8, SFRP4, KCNS1, RSPH10B2, GSTT2B, LRTM2, TMEM132D, ITGAM, GH2, PLA2G2C, IL25, ADAM18, FRMPD1, ADAM29, CEACAM21, LPO, LPA, MS4A12, SYT5, TEX29, LY6G6C, EIF4E1B, ANKRD30A,
PHACTR3, SIDT1, SERPINB3, HTR4, POTEF, FAIM2, ZNF534, OR14A16, MMP3, TMEM86A, SPATA16, PIK3R6, GRAPL, CLCNKB, CLEC4A, NPAS4, TMEM253, CYP2B6, PI4KA, ALAS1, MARK1, ATRAID, YARS1, ZNF593, SMG5,
ADRA1A, EIF3CL, H1-10, NGRN, KCNIP1, H2AZ2, GNB1L, RPL8, ACSL5, MLLT11, TLE3, GTF3C5, CENPU, CCNG2, SNIP1, TOMM7, PRPF40A, TAFAZZIN, E2F1, SEC24B, SLC45A1, ENPP6, VSTM5, SPHKAP, ALDH1A1,
GLIPR1, CTSL, VPS8, SAFB, SYNDIG1L, IFI6, GBA1, EMILIN3, DDX4, TLR3, EMILIN1, STK35, TOR2A, NAT10, MAP3K2, NECAB1, ANKRD42, CDC50A, B4GALT2, FAM13B, GCAT, GPSM2, AFP, DR1, CLPP,
SH2D3C, PPP2CB, NR1H2, EHMT1, PPIG, LNPEP, MAL2, MTRES1, S100A11, TRMT9B, ADSS1, DECR1, STARD10, ATP10B, SIK2, MIF, NDUFB6, ADORA2B, NDUFA13

Decreased expression (108):
- H3C7 (H3 clustered histone 7)
- MRGBP (MRG domain binding protein)
- C2 (complement C2)
- SLC22A4 (solute carrier family 22 member 4)
- ARL11 (ARF like GTPase 11)
- CMAS (cytidine monophosphate N-acetylneuraminic acid synthetase)
- FCF1 (FCF1 rRNA-processing protein)
- SLC5A5 (solute carrier family 5 member 5)
- NR1D1 (nuclear receptor subfamily 1 group D member 1)
- TOR4A (torsin family 4 member A)
- RNF144A (ring finger protein 144A)
- ZYG11A (zyg-11 family member A, cell cycle regulator)
- ACTA1 (actin alpha 1, skeletal muscle)
- AXDND1 (axonemal dynein light chain domain containing 1)
- PRM1 (protamine 1)
- AQP4 (aquaporin 4)
- EGFL6 (EGF like domain multiple 6)
- CLCNKA (chloride voltage-gated channel Ka)
- NBPF8 (NBPF member 8)
- AMBP (alpha-1-microglobulin/bikunin precursor)
- BATF2 (basic leucine zipper ATF-like transcription factor 2)
- NGFR (nerve growth factor receptor)
- CFAP74 (cilia and flagella associated protein 74)
- LAMP3 (lysosome associated membrane protein 3)
- ENTPD2 (ectonucleoside triphosphate diphosphohydrolase 2)
- CLTRN (collectrin, amino acid transport regulator)
- ZGLP1 (zinc finger GATA like protein 1)
- TEDC1 (tubulin epsilon and delta complex 1)
- IL17RC (interleukin 17 receptor C)
- PRSS36 (serine protease 36)
- FLRT3 (fibronectin leucine rich transmembrane protein 3)
- MOGAT3 (monoacylglycerol O-acyltransferase 3)
- TMEM31 (transmembrane protein 31)
- TP53INP2 (tumor protein p53 inducible nuclear protein 2)
- CCDC60 (coiled-coil domain containing 60)
- PDZD9 (PDZ domain containing 9)
- SART3 (spliceosome associated factor 3, U4/U6 recycling protein)
- NRIP2 (nuclear receptor interacting protein 2)
- LRRC24 (leucine rich repeat containing 24)
- TTC23 (tetratricopeptide repeat domain 23)
- CUTA (cutA divalent cation tolerance homolog)
- CYRIA (CYFIP related Rac1 interactor A)
- EFCAB5 (EF-hand calcium binding domain 5)
- TMEM161B (transmembrane protein 161B)
- NOMO2 (NODAL modulator 2)
- FTSJ3 (FtsJ RNA 2'-O-methyltransferase 3)
- DMRTA1 (DMRT like family A1)
- PPARGC1A (PPARG coactivator 1 alpha)
- NUDT6 (nudix hydrolase 6)
- COCH (cochlin)
- LIN28B (lin-28 RNA binding posttranscriptional regulator B)
- CBY3 (chibby family member 3)
- SEZ6L (seizure related 6 homolog like)
- SPTB (spectrin beta, erythrocytic)
- PIGBOS1 (PIGB opposite strand 1)
- BTBD1 (BTB domain containing 1)
- ZXDC (ZXD family zinc finger C)
- ACP5 (acid phosphatase 5, tartrate resistant)
- DBP (D-box binding PAR bZIP transcription factor)
- HDIP1 (HDAC and MIER1 interacting protein 1)
- AKAP9 (A-kinase anchoring protein 9)
- C19orf18 (chromosome 19 open reading frame 18)
- WBP4 (WW domain binding protein 4)
- ZNF416 (zinc finger protein 416)
- SLC7A11 (solute carrier family 7 member 11)
- MON2 (MON2 regulator of endosome-to-Golgi trafficking)
- DPH1 (diphthamide biosynthesis 1)
- ZSCAN29 (zinc finger and SCAN domain containing 29)
- GNG4 (G protein subunit gamma 4)
- CHFR (checkpoint with forkhead and ring finger domains)
- ZFP62 (ZFP62 zinc finger protein)
- CRKL (CRK like proto-oncogene, adaptor protein)
- NCOA6 (nuclear receptor coactivator 6)
- SLC60A1 (solute carrier family 60 member 1)
- AK8 (adenylate kinase 8)
- RSPO2 (R-spondin 2)
- STEAP3 (STEAP3 metalloreductase)
- KNL1 (kinetochore scaffold 1)
- YWHAZ (tyrosine 3-monooxygenase/tryptophan 5-monooxygenase activation protein zeta)
- ASTN1 (astrotactin 1)
- DKK3 (dickkopf Wnt signaling pathway inhibitor 3)
- UBXN11 (UBX domain protein 11)
- POLRMT (RNA polymerase mitochondrial)
- NDUFB10 (NADH:ubiquinone oxidoreductase subunit B10)
- LRRC17 (leucine rich repeat containing 17)
- KLK8 (kallikrein related peptidase 8)
- CD101 (CD101 molecule)
- SIRPA (signal regulatory protein alpha)
- GLOD4 (glyoxalase domain containing 4)
- SNX6 (sorting nexin 6)
- UNC45A (unc-45 myosin chaperone A)
- PKNOX1 (PBX/knotted 1 homeobox 1)
- LITAF (lipopolysaccharide induced TNF factor)
- AP4E1 (adaptor related protein complex 4 subunit epsilon 1)
- ODC1 (ornithine decarboxylase 1)
- ARID1A (AT-rich interaction domain 1A)
- C1orf94 (chromosome 1 open reading frame 94)
- SP110 (SP110 nuclear body protein)
- POLE (DNA polymerase epsilon, catalytic subunit)
- ETHE1 (ETHE1 persulfide dioxygenase)
- RNF114 (ring finger protein 114)
- DMPK (DM1 protein kinase)
- B3GALT6 (beta-1,3-galactosyltransferase 6)
- NEXMIF (neurite extension and migration factor)
- MDP1 (magnesium dependent phosphatase 1)
- SOX11 (SRY-box transcription factor 11)
- MIA3 (MIA SH3 domain ER export factor 3)
- DPYSL3 (dihydropyrimidinase like 3)
